Gene list: PKN1 knockdown 96h HT29
Species: Homo sapiens
Database: Enrichr library L1000 Kinase and GPCR Perturbations
Set type: genes differentially expressed after knockdown, knockout, mutation or overexpression of the named gene
Resource: https://clue.io/

Up-regulated or higher (300):
AAAS, ABCC5, ABHD6, ACKR5, ACTR10, ACVR1B, ADAM15, ADGRE5, AFF3, ALG13, ALG6, APLP1, APOBEC3F, APOC2, APOC3, ARHGAP1, ARHGAP22, ARHGEF28, ARL3, ARL4D, ARR3, ASXL2, ATXN8OS, AVL9, B4GALNT1,
BACE2, BAIAP2L2, BTN2A2, C1orf174, CA5A, CACNA1B, CAD, CALML3, CAMK2A, CAPN10, CAPN15, CAPZB, CBX6, CCL16, CD40LG, CD6, CDK3, CEP170B, CGGBP1, CHMP7, CHRNA9, CLDN7, CLK2, CLUL1, CNR1,
COL14A1, COQ8A, COX6A2, CRBN, CRTC1, CSN3, CSPG4, CTNNA3, CTNS, CXCL2, CXCR1, CZIB, DDR1, DDX10, DDX28, DDX49, DGLUCY, DHDDS, DNASE1L3, DTNB, EBNA1BP2, ECH1, EEF1AKMT2, EIF2B1, ENTR1,
EPHA3, ERN1, EVX1, EXD3, EXTL3, FAM117A, FAM153A, FAM174B, FAM182B, FAM234B, FAM32A, FBXL8, FBXW2, FCMR, FES, FHOD1, FLCN, FLT3LG, FOXK2, GCGR, GGNBP2, GK, GMEB2, GMPS, GNL2,
GOLM1, GPER1, GPT, GPX5, GRB10, GRIN2A, GUCY1B2, H3-3B, HABP4, HEMK1, HIVEP3, HNF1A, HS3ST3B1, HSPG2, HTR1A, IBSP, IBTK, IER2, IER3, IGHG1, INPP5B, INSL6, IPPK, IRX4, KANSL3,
KATNIP, KCNAB3, KDM4B, KIF25, KLF15, KLHL21, KLHL36, KMT2D, LAG3, LAMA4, LARP6, LOC100506653, LOC729164, LPO, LRP3, LRRC17, LTA, LTB4R, LUZP4, MACF1, MAFK, MAGEL2, MANBA, MAP3K10, MAPK3,
MC2R, MEF2A, MEPE, MERTK, MIER2, MMP1, MORF4L2, MRPL34, MRPS30, MRPS31, MRTFA, MTNR1A, MUC4, MUTYH, N4BP2L2, NAA40, NADK, NASP, NCR1, NDST4, NEUROD2, NKAIN1, NOP16, NPAT, NPC1,
NPHS1, NPM3, NPY4R, NSA2, OPRM1, OPRPN, OR1F2P, OR6A2, OR7A17, OR7C1, P2RX5, P3H3, PACRG, PAX1, PAX7, PCNX2, PCSK6, PDAP1, PDE11A, PDE8B, PDK4, PDX1, PEX13, PFN1, PHGDH,
PHLDB1, PIKFYVE, PITPNM1, PKD1, PLOD1, POT1, PPP5C, PRPH2, PRR11, PRR34, PRRX2, PRSS22, PSG11, PSMC3IP, PUS1, PVALB, R3HDM2, RAB33B, RAB4B, RACK1, RAD54L2, RAP1GDS1, RARS1, RASSF8, RDH8,
REG1CP, RHBDD3, RPL13A, RPL24, RPL36, RPL6, RPL7, RPP38, RPS16, RPS20, RPS23, RPS28, RPS6, RRS1, RSU1, RUNX2, RWDD1, RXFP3, SCNN1B, SEC22B, SEMA4F, SENP5, SEZ6L, SH3GL1, SH3PXD2A,
SHTN1, SIK3, SKIC2, SLC16A8, SLC17A7, SLC2A10, SLC2A2, SLC35F2, SLC5A5, SMURF1, SOX21, SP4, SPP1, SRPRB, SRSF11, SSH1, SSX7, ST3GAL4, ST7L, STAP1, STOML1, STXBP1, SUGP1, SYNE1, TAS2R7,
TAT, TCL6, TFCP2L1, THG1L, TIAM1, TNXB, TPT1, TRMU, TTC9, UBE2K, ULBP1, ULK1, ULK4, UQCRC1, UTP14A, VPS13D, VSNL1, WDR12, WWP2, ZC3H7B, ZNF175, ZNF266, ZNF692, ZNF816, ZP2

Down-regulated or lower (300):
GPR135, TMSB15A, AZGP1P1, RASSF7, LCOR, FIG4, PSMC5, RIMBP2, MYOZ1, CEP290, ERBB2, ROM1, ACOX1, WIPF1, GRM7, NDRG3, HLCS, PREX2, PGGT1B, ACOT13, RSPH6A, MEGF9, EVPL, RIPPLY3, IVD,
MMP20, APBA2, PGC, IFNA4, NUP107, TAOK3, IFNA10, CASP8, CYP2U1, WNT6, DHX30, MYH15, PLAGL2, HSPA8, NGRN, LIME1, OR3A3, CEBPB, PIN1P1, IL33, NMBR, RAB14, FRS3, HLA-E, LRRC49,
ALG12, ADCK2, ADCY10, DUOX1, C13ORF41, SLC34A1, NPDC1, HRC, ZNF225, THNSL1, NPY2R, ICE2, LENEP, RBPMS, EVI5, ZNF215, SNX16, RAB36, RPE65, ABT1, ZNF506, FER1L4, MRPL11, PKP4, PSMD12,
MAPK13, DYNLT3, CLSTN3, EHMT1, WDR47, AKAP5, MEGF6, C1orf50, MCF2, EIF5, INTS7, EIF4G2, ZNF250, ZBED5, NUP85, IFNA14, AMOT, GNPTAB, LOC284244, PSMD13, SSR1, XPNPEP2, CEP135, TTC27, FIRRM,
MLH3, GP1BB, LSAMP, CSF2, PRCP, F10, ASPM, RBMXL2, PDE6G, KCNJ13, CUL5, CYP2A7P1, TET3, GABRA3, RAPGEF4, UBAC1, FAM186A, BMP8B, ACTN3, NAA11, ZNF696, ATP5PD, RAB6B, PSORS1C1, PHKG1,
KLRG1, PFKM, IBA57, RAB4A, PIGQ, CCL25, CCNT1, YARS2, PLA2R1, PUF60, SLC25A30, TBC1D29P, CNTN6, REEP1, MFF, HRK, SLITRK2, IQCK, TAOK2, SMARCA1, DPF1, MPDZ, TRIM31, DAO, KCNJ4,
LINC00837, TK1, OR2B2, AAMDC, PF4V1, SPINT3, COL4A1, SPO11, AKIP1, MPG, ZDHHC6, KLHL23, RXYLT1, SCAND1, CEP41, PPP2R3A, JMJD6, STK32B, ZNF442, C9orf40, GRM5, PPIP5K2, BRDT, OTULINL, LOC100287483,
ZNF136, FLJ11710, SLC19A4P, PCDHGB5, IGSF9B, HROB, CD8B, HTATIP2, ALDH5A1, ZNF268, HMGN5, MMP17, WNT8B, CABYR, RHOT2, PKD1L1-AS1, MAGEB3, TMEM50A, TMOD2, TAS2R9, RPL23AP53, USP9X, PRND, RPAP3, SLC25A31,
FLJ13224, RASSF9, BNIP3, LXN, ACSF2, CEP295, SLC8A1, ADAM7, FEN1, MED18, NKX2-8, LOC282997, HIC1, GRK4, CMKLR2, MARCKSL1, DHRS3, TEDAR, HDAC3, VSIG10, OGFOD3, EPHA7, NUP205, PRKAG2, FADS3,
HNF4G, PAX3, DUSP21, AGTPBP1, CADM1, FETUB, MAPRE1, GATA2, MSI1, NTN3, TFCP2, NFYA, CUL2, GPR88, NEU2, RARS2, LARGE1, MYL10, PCYT1B, ZNF22, CST4, MSRB2, EGFL7, HPCAL4, RGS9,
GPRIN2, SSTR3, SNCG, TIMP3, ATOH1, SPAG1, IMMT, IL12A, IL5RA, BAG4, GSG1, NECTIN1, SORCS3, SMARCC2, BCAP31, SDC3, TAAR5, CSTF1, TULP2, GNAL, SNIP1, ZKSCAN7, MAPK11, ALDOAP2, AGBL5,
SIRT5, RFX3, SLC61A1, SLCO1A2, ADPRH, TOB2, MCF2L2, HRAS, FTH1P5, CLDN5, ARHGEF7, TAPT1, OR10H1, RRH, GABRG3, RABIF, CYP3A5, FKBPL, RHOBTB2, FBXW4P1, ZBTB33, NABP1, PXMP2, RTL10, NARS2
